Organism: Homo sapiens
Source: Enrichr library LINCS L1000 Chem Pert
Set type: genes differentially expressed after treatment with a drug or compound
Resource: https://clue.io/

Up-regulated or higher (28):
ACOX1, ADRB2, APOOL, ARIH1, BSPRY, CASKIN2, CDHR1, DICER1, EML3, ERLIN1, GAPDH, GM2A, HSP90B1, HSPH1, IGHM, LOXL1, MPC2, NOP16, NREP, PHGDH, PLEKHH3, POLG2, PTPRF, RITA1, STIMATE,
ZNF586, ZNF783, ZNHIT2

Down-regulated or lower (12):
AMDHD2, ATP2A3, CALU, CAPG, CARMIL1, CEP85, CPNE6, CPOX, ENDOU, GCLC, PPP6R1, SMNDC1

Gene list: CPC013 HT29 6H-s1175-10.0
